Organism: Homo sapiens
Source: Harmonizome dataset CMAP Signatures of Differentially Expressed Genes for Small Molecules
Set type: small molecule perturbation
Association: gene-small molecule associations by differential expression of gene following small molecule perturbation
Measurement: gene expression by microarray

Increased expression (99):
YIPF4, ECT2, ZNF292, CTSZ, RARA, CD86, CCPG1, KANK2, PRIM2, TJP2, APAF1, ZNF32, FTH1, MAP2K3, MED13L, RPL37A, MGAM, ITM2B, UNC45A, FTH1P5, RPL14, EID1, RIOK3, PNISR, CD69,
GPR183, HLA-DOA, ATXN7, HIRA, CD82, EPS15, CEP70, FURIN, RSF1, PLSCR1, RPS11, ZC3H7B, BCL3, ADCY7, CALHM2, KIFC1, ANKRD12, CACNA1A, ING4, SAT1, OVGP1, ABHD3, HADHA, RP2, ARID4A,
EPB41L3, OGFRL1, BBS1, WAS, SWAP70, DPYD, GPSM2, ACAP2, RB1, PECAM1, SOD2, RGS1, TNFRSF1B, P2RX5, ZNF250, PPP1R16B, ANXA1, RNF2, DIP2C, ELK3, MAGT1, CTSB, BCLAF1, CDKN2C, RPL23AP32,
CEL, CHST2, RCBTB2, SDC2, SECISBP2L, DUSP6, FCGR2A, ATP9B, GNA11, ERLIN2, PLPP1, MAP2K5, IDS, GAS7, HBEGF, NTRK2, TRAPPC11, SLC11A1, H2AC6, TNFRSF21, SHFL, CD34, DNMT3B, AKAP13

Decreased expression (100):
- AHSA1 (activator of HSP90 ATPase activity 1)
- ANKHD1 (ankyrin repeat and KH domain containing 1)
- ATXN2 (ataxin 2)
- BATF3 (basic leucine zipper ATF-like transcription factor 3)
- BCAP31 (B cell receptor associated protein 31)
- BCCIP (BRCA2 and CDKN1A interacting protein)
- BCKDHA (branched chain keto acid dehydrogenase E1 subunit alpha)
- CA2 (carbonic anhydrase 2)
- CAD (carbamoyl-phosphate synthetase 2, aspartate transcarbamylase, and dihydroorotase)
- CALCOCO2 (calcium binding and coiled-coil domain 2)
- CDC123 (cell division cycle 123)
- CDC45 (cell division cycle 45)
- CHST5 (carbohydrate sulfotransferase 5)
- CLN6 (CLN6 transmembrane ER protein)
- CLPB (ClpB family mitochondrial disaggregase)
- COG7 (component of oligomeric golgi complex 7)
- CTDP1 (CTD phosphatase 1)
- DCPS (decapping enzyme, scavenger)
- DHX16 (DEAH-box helicase 16)
- DNAJC7 (DnaJ heat shock protein family (Hsp40) member C7)
- DOLK (dolichol kinase)
- DPH2 (diphthamide biosynthesis 2)
- EIF2B3 (eukaryotic translation initiation factor 2B subunit gamma)
- EMG1 (EMG1 N1-specific pseudouridine methyltransferase)
- ERF (ETS2 repressor factor)
- EXOSC5 (exosome component 5)
- FADS2 (fatty acid desaturase 2)
- FPGS (folylpolyglutamate synthase)
- GARS1 (glycyl-tRNA synthetase 1)
- GLOD4 (glyoxalase domain containing 4)
- GMCL1 (germ cell-less 1, spermatogenesis associated)
- GNL3 (G protein nucleolar 3)
- GOLGA8B (golgin A8 family member B)
- GPD1L (glycerol-3-phosphate dehydrogenase 1 like)
- GPS1 (G protein pathway suppressor 1)
- GSTM3 (glutathione S-transferase mu 3)
- GTF3C4 (general transcription factor IIIC subunit 4)
- HSPA5 (heat shock protein family A (Hsp70) member 5)
- HSPB1 (heat shock protein family B (small) member 1)
- HSPBP1 (HSPA (Hsp70) binding protein 1)
- IFITM3 (interferon induced transmembrane protein 3)
- IFRD2 (interferon related developmental regulator 2)
- KRI1 (KRI1 homolog)
- LAMP5 (lysosome associated membrane protein 5)
- LAS1L (LAS1 like ribosome biogenesis factor)
- LRRK1 (leucine rich repeat kinase 1)
- LSM7 (LSM7 homolog, U6 small nuclear RNA and mRNA degradation associated)
- MATK (megakaryocyte-associated tyrosine kinase)
- MLST8 (MTOR associated protein MLST8)
- MRM1 (mitochondrial rRNA methyltransferase 1)
- MRPL4 (mitochondrial ribosomal protein L4)
- MRPL58 (mitochondrial ribosomal protein L58)
- MRPS34 (mitochondrial ribosomal protein S34)
- MTREX (Mtr4 exosome RNA helicase)
- NDST2 (N-deacetylase and N-sulfotransferase 2)
- NOC2L (NOC2 like nucleolar associated transcriptional repressor)
- NTHL1 (nth like DNA glycosylase 1)
- NUP93 (nucleoporin 93)
- P2RX4 (purinergic receptor P2X 4)
- PCBD1 (pterin-4 alpha-carbinolamine dehydratase 1)
- PES1 (pescadillo ribosomal biogenesis factor 1)
- PFKM (phosphofructokinase, muscle)
- POLR2F (RNA polymerase II, I and III subunit F)
- POLR3K (RNA polymerase III subunit K)
- PPM1G (protein phosphatase, Mg2+/Mn2+ dependent 1G)
- PRMT5 (protein arginine methyltransferase 5)
- PRTN3 (proteinase 3)
- PSAT1 (phosphoserine aminotransferase 1)
- PSMC3 (proteasome 26S subunit, ATPase 3)
- PTGES2 (prostaglandin E synthase 2)
- PWP2 (PWP2 small subunit processome component)
- RARS1 (arginyl-tRNA synthetase 1)
- RNF113A (ring finger protein 113A)
- RNH1 (ribonuclease/angiogenin inhibitor 1)
- RPE (ribulose-5-phosphate-3-epimerase)
- RRP9 (ribosomal RNA processing 9, U3 small nucleolar RNA binding protein)
- RUVBL2 (RuvB like AAA ATPase 2)
- SDF2L1 (stromal cell derived factor 2 like 1)
- SLC1A5 (solute carrier family 1 member 5)
- SLC39A4 (solute carrier family 39 member 4)
- SLCO4A1 (solute carrier organic anion transporter family member 4A1)
- SRM (spermidine synthase)
- SRRD (SRR1 domain containing)
- STAC (SH3 and cysteine rich domain)
- STAG3L1 (STAG3 cohesin complex component like 1 (pseudogene))
- TAF4B (TATA-box binding protein associated factor 4b)
- TERT (telomerase reverse transcriptase)
- TEX264 (testis expressed 264, ER-phagy receptor)
- TGFBRAP1 (transforming growth factor beta receptor associated protein 1)
- TMED1 (transmembrane p24 trafficking protein 1)
- TTC4 (tetratricopeptide repeat domain 4)
- UBA5 (ubiquitin like modifier activating enzyme 5)
- UBAC1 (UBA domain containing 1)
- UNC93B1 (unc-93B1 regulator of TLR signaling)
- WDR18 (WD repeat domain 18)
- WDR46 (WD repeat domain 46)
- XPA (XPA, DNA damage recognition and repair factor)
- ZKSCAN4 (zinc finger with KRAB and SCAN domains 4)
- ZNF263 (zinc finger protein 263)
- ZNRD2 (zinc ribbon domain containing 2)

Set: tolazoline-2000
